SOX7 (DataSet_01_299)
Homo sapiens, KnockTF

Method: differential expression after knockdown or knockout of a transcription factor or cofactor; direction is not given

Most changed genes, in the source's order (500):
SUGT1P3, SLEAR, GAL3ST1, GAP43, TRIM63, MAGEA11, TM4SF20, TEKT3, TMPRSS15, POU2F3, ELOA3P, CETN1, C10orf62, F7, COX8C, GALP, ZBED2, RMST, BFSP2, FAM170B, MAEL, MYO1G, SPATA22, PIK3AP1, SIX6,
PI16, TRH, FCER1A, TRIM36, FUT5, CXCL13, SLC6A7, CD33, HUNK, OPCML, USP43, IRX4, ST8SIA2, NOS2, PHYHIPL, CD300LG, MS4A4A, SSUH2, GRTP1, TAS2R38, ADCYAP1, KIF2B, ITIH2, LCN15, GCNT4,
AQP2, CFTR, SLC27A6, TFAP2C, LINC00575, PAGE4, RUNX1-IT1, OR2G2, NR2E1, MEOX1, SLC13A5, GDPD2, OOEP, HAS2, DAPP1, ART3, PIP5K1P1, CHD5, GUCY1B2, TLX3, PGR, FLJ32063, CDRT15L2, UGT3A2, F2,
ACTA1, LOC440704, ODAPH, WEE2, SPRR4, TAT, PCDHB1, LOC338579, CSF1R, KCNH5, TMEM92, PLA2G2D, LOC93432, CXXC4, LOC730159, LOC646851, ABCA10, CDX4, DKFZp451B082, SLFN14, TP63, CAGE1, STX1B, OR51B2, ANXA9,
OR2Y1, ASZ1, CCDC54, KCNK18, LY6G6F, CES5A, OIT3, LOC144742, LHX1, RTL1, LECT2, CCDC87, SOX6, KCNJ2-AS1, MYOZ1, GNMT, KLHL14, SRGAP3, INSRR, TEX19, BASP1-AS1, HOOK1, OR51B6, AKR1B15, TAC3,
SPATA31H1, ZFR2, CR2, BANK1, IL4, CYSLTR2, SNX31, RASGRF2, SLITRK1, DQX1, AACSP1, NEUROG1, WNT10A, KCNS1, PROX1, DPPA3, ALKAL2, CNMD, KCNJ11, SLC2A12, ACP3, DPH6, WT1, TRPC4, ITGB4,
PSG1, ARMH1, CPO, GKN1, LMX1A, CKMT1A, HPGDS, BSX, OR8A1, GPX6, FCRLA, PPBP, FCGR3A, SPRR2A, GDA, BRINP3, IL1RAPL2, ADAMTS16, PXT1, KLK10, HCG9, ABCA17P, FCRL2, GNGT1, B4GALNT1,
ST6GALNAC1, S1PR5, PAMR1, TGM6, HPD, OR2T27, SH3TC2, ALOX5, UNC5D, SLC22A15, GPR34, GRM5, STAT4, LAMA1, EBF1, AKR1B10, RBFOX1, PLCZ1, RHBG, MEP1A, CLC, XAGE3, LOC100289255, KRT38, ABCB5,
HS3ST2, PDZRN4, ERBB4, STON2, TSG1, GALNT18, IFNK, OR7A17, LIPH, INE1, FOXS1, HORMAD2, HSD17B3, KRTDAP, DGKG, SDK1, MELTF, RXFP2, PPEF1, ADGRG5, CA1, IL5RA, HCN4, LINC02389, IL1B,
SIRPB2, TTYH2, KRT74, IGLON5, LTF, THY1, C16orf78, GFI1, MYOM1, NOS1AP, BOC, SOX7, LUM, CMTM5, OXGR1, GPR148, XIRP2, TPPP2, ASPN, FGF23, SERPINA11, FCGR2B, MMP27, KLHL41, ZSCAN4,
TRIL, C6, CCDC185, PRX, CCDC40, MAPT, SLC52A3, ODAM, MS4A10, KREMEN2, CROCCP3, MS4A7, FGF6, ZNF253, KCNK4, PLBD1, ST6GALNAC5, LUZP2, CYP24A1, LYPD5, FHOD3, CNDP1, TRIM58, IKZF1, HBB,
FSCB, USH1C, OR4F13P, SLC38A8, SPMIP6, ASCL3, FMO1, CAPN12, ATP10A, ASB11, AK7, PHEX, RETREG1, MIA2, POU2AF2, NSG2, CCNA1, DSG2, INSC, DLL1, CEACAM18, TTC22, OR10G3, SLC35F1, LOC285629,
FAM167A-AS1, ENTPD3, SPATA9, SNORA77, PLPPR1, FOXF2, KCNA6, SLC24A2, UBASH3A, GAL3ST4, BHMT2, LONRF2, NIPAL4, NYAP1, CRLF3, HOXC13, EPHA1, CPB1, CDH23, CAPZA3, RAB6B, ITGAX, SLC13A1, APBA2, NEURL3,
TXLNB, IMPG1, DEFB119, PLIN5, PAGE2, CPED1, BNIP5, GARIN1B, KRT2, FAM163A, CCL7, LOC647107, ACTR3C, GALNT15, IL21, PSMA8, LOC144571, PNLIPRP1, LHCGR, SNHG4, MCOLN2, CDCP1, NSG1, LINC00515, CPT1B,
PCYT1B, HSPB8, DRAXIN, MYOC, CLCNKB, RASGRP1, CNTN5, PLXDC2, LINC01235, GPR87, KNCN, SOX3, GPRIN3, PAQR5, ADGRV1, MYF6, LRRC43, PART1, MGAT4C, GJB1, RAB3D, ATCAY, GPR183, GUCY2GP, TMC1,
SLC44A3, DKKL1, LPAR1, NGEF, GAST, CEMP1, SPOPL, IDO2, USP29, IL9, CLDN8, CRNN, FLJ32224, LOC284648, PLAT, GJB2, ASPG, PAX1, CH25H, TFEC, LOC401052, CNTNAP5, FGFR3, SH3GL3, GNLY,
CASC2, SLFN13, GPIHBP1, ZNF90, MPIG6B, C3, C8A, EGR1, FAM217B, SNORA22, LOC100130894, TNNI3K, MALT1, SPRED3, ATP2A3, ZDHHC19, LILRA3, LOC729020, POU3F3, DNAH2, TEKT5, S100A7A, TM4SF19, FAM131B, FOLH1B,
MAGEA10, LMOD2, CLDN1, INHBB, NAALAD2, SERPINA4, GAPT, SEMA5A, LOC100132891, ZNF681, LOC730755, MAP1A, NUPR1, SERPIND1, ROR2, GABPB1-IT1, ESR2, PIP5KL1, VLDLR, MIR9-1HG, DYNC1I1, GUCY2EP, MN1, C19orf33, SPTB,
SLC3A1, KCNN4, KCNH6, SRSF12, PIP, BTBD19, DLG2, CHST1, FCN1, ADRB1, ADIPOQ, CRISP2, SLC17A2, SLC22A16, AADAC, OR7G2, RHCG, ISM2, WNT7B, MGARP, KSR2, FREM1, CAMK2A, KLF14, EXD1,
LOC723809, CLEC2L, RBP4, NOX5, LOC388948, POU5F1, KCNK10, CD300C, KLK7, RBM12B-AS1, TGFB2, PTPRH, GUCA1B, IGSF9B, FLJ25363, GRK1, CTRB1, TNFAIP6, CREB3L3, OR2T6, MS4A3, MT1F, FLVCR2, HAL, CAPN11
